Set: ML-204
Species: Homo sapiens
Database: Enrichr library LINCS L1000 Chem Pert Consensus Sigs
Set type: genes differentially expressed after treatment with a drug or compound
Resource: https://maayanlab.cloud/sigcom-lincs/#/Download

Up-regulated or higher (248):
ABCB1, ABCC5, ABHD3, ABHD6, ADAMTS1, ADGRG2, ADIRF, ADRA2A, AKAP7, AKR1C3, ALDH1A1, ALOX5, AMIGO2, ANKRD27, ANPEP, ARMCX1, ASNS, ASPN, ATP2A3, AXL, BANP, BGN, C1D, CAP2, CAPRIN2,
CAVIN3, CD200, CD302, CDC20, CFB, CFI, CHN2, CILP, CKS2, CLEC4A, CLIC2, CLU, COL16A1, COL1A2, COL3A1, COL6A2, COQ8A, CPA3, CPB1, CPM, CPVL, CREB1, CRYAB, CSF3R, DACT1,
DBF4, DCK, DCN, DNAJA3, DNAJB14, DNAJC15, DPYSL2, EEF1E1, EIF1AY, EIF5A, ELN, EMP3, ENPEP, EPCAM, EPHX1, ETNK1, EXT1, F13A1, FAP, FBN2, FBXO3, FCER1A, FGF13, FGL2, FHL1,
FIS1, FKBP11, FRZB, FST, FSTL1, GATM, GCA, GLS, GNAS, GNG11, GOLT1B, GREM1, GSTM3, GUCY1A1, GULP1, HGF, HMGN3, HMGN5, HSPA1A, HTRA1, IGF1, IGFBP5, IL1R1, IMPA2, ING3,
INSIG1, ITGA4, JCHAIN, KAT2B, KCNE4, KCNS3, KLHL41, KRAS, KRT18, KRT19, KRT8, LAMP5, LGR4, LHFPL6, LMO2, LPAR2, LPIN1, LRRC17, LTF, LXN, LY96, LYZ, MAGEA1, MAGEA12, MAGEA3,
MAGEA6, MAP3K7CL, MB, MBNL2, MBP, MCM6, MCUB, MDFIC, MFAP5, MGAM, MGAT2, MICAL2, MN1, MS4A4A, MT1E, MT1F, MT1G, MT1H, MT1M, MT2A, MYBL1, NCOA1, NNMT, NPY1R, OAT,
OGN, OLFM4, P2RY14, PAK1IP1, PBLD, PCK1, PCP4, PDE1A, PDGFC, PDGFD, PDLIM3, PDZK1, PDZRN3, PHACTR2, PHYH, PID1, PLAGL1, PLAT, PLIN2, PLN, PLXNC1, POLE2, POSTN, PPIF, PPP1R3C,
PROM1, PTGIS, PTP4A3, PTS, RCAN2, RDH14, RECQL, REEP1, RESF1, RHOBTB1, RNASE1, RNF115, ROBO1, RPA3, RPIA, RPS4Y1, RRS1, RUNX1T1, SAMSN1, SCG5, SCML1, SEL1L3, SELENBP1, SERPINA1, SERPINE2,
SGCE, SH3BP4, SLC20A1, SLC26A2, SLC30A1, SLC35D1, SLC38A1, SLC3A1, SLC47A1, SMAD7, SMPX, SOCS5, SPART, ST6GALNAC2, SYNE1, TFB2M, THAP11, THBS2, TIMP1, TLR4, TMEM158, TMEM176B, TMEM260, TMEM70, TMPRSS3,
TNFAIP6, TNFRSF25, TNNC2, TNNT1, TPM2, TSPAN12, TSPAN13, TUBB6, TXNDC9, UAP1, UGP2, VCAM1, WTAP, XYLT1, ZBTB18, ZEB2, ZFPM2, ZNF329, ZNF415, ZNF586, ZNF83, ZNF91, ZSCAN18

Down-regulated or lower (245):
RAMP3, MAB21L2, CDSN, MICALL1, HSPA5, RBBP4, TLK2, LRP4, CALML5, RDX, EIF2S3, ALOX5AP, NFATC3, CXCL1, FSD1, ALDH3B1, TBX2, AVPI1, TARBP1, SERINC5, TGFBR2, APOC2, UNC13B, HACD3, KRT2,
TSHR, DBH, LY6D, TSPAN31, OLFM1, NEFM, PMEL, CIAO3, AGTR1, ITGB3, ENO2, ATP10B, MPZL2, GAL, GNAI1, TCTN2, SLC6A14, RAB11FIP1, SLIT1, MACF1, ACP6, INA, ELAVL1, ERO1A, SIK1,
PHOX2B, KRT14, SERPINB3, MUC4, TNFSF10, PLEK2, RHOF, MMP3, MAOA, CTSH, CTSB, PIP, CANX, VSNL1, IGF2BP3, SLC39A6, UBAP2, EPHB2, S100A2, PRKCA, S100A7, BASP1, ABLIM1, TCN1, CAMK2N1,
IRS2, DSC3, MYO1B, GPRC5A, DSG1, E2F2, FOXC1, PCSK1N, CADM1, NDRG1, NMB, IGSF1, DLG5, ERBB4, TYRP1, MAL, CDKN1A, MCCC1, IGLL1, ZNF750, ERAP2, TNFRSF10B, PGAM1, TG, VAT1,
DLST, TYR, PCDH9, HSD17B4, PADI3, BSPRY, ACACA, CLCN3, COG5, CHP1, HAL, NLRP2, CYP4B1, LTB, DNAJC7, CRYBG1, CDC42, COG7, GLUD1, IER3, NDRG4, ATP6V1H, BEX3, RTN3, HOXA1,
R3HDM2, WIF1, DHRS3, KLK10, ITGA6, CXCL10, AIM2, SCEL, ATF3, CYP1A1, ZNF395, ANXA3, LRRN3, LAPTM5, SYT1, SERPINB4, SV2A, IGFBP2, LAMP3, KRT10, CASP10, NTRK2, FLNB, GSDME, CTTN,
BIRC3, LIMD1, APOE, ADCY1, TMOD3, ELAVL4, GPR87, PLAU, SRC, TESC, IKBKE, CXCL3, KLK6, MCCC2, FCGBP, ALCAM, TRIM29, KRT1, FLG, PRDX1, FOXE1, MRPS16, SLC2A3, OAS3, FZD6,
GJA1, ABCG2, CST5, FPGS, HSP90AA1, CRABP2, SCD, STMN2, IVL, NFE2L3, SLC7A11, CLCA2, CES1, PBX3, KYNU, CLDN1, PFN2, TFCP2L1, NEBL, FGFBP1, ESRP1, DUOX1, CSTA, LAMC2, TNFAIP2,
CXCL8, USP18, DUOX2, MARCKS, ADAM10, IDE, GSN, KIF1B, GAP43, RHOB, KRT17, BHLHE40, APOD, MAST4, BHLHE41, GLTP, HACD1, SPTBN1, DEFB4A, MMP10, COL4A2, STMN4, SERPINB5, JADE2, MMP12,
PDE4B, ALDOC, DSC1, PI3, COPS7A, LAMB3, RGCC, NFAT5, TMPRSS4, EPAS1, KLF4, SNAP25, FLNA, GATA3, LAMA3, GABRB1, CXADR, TP63, DUSP6, KAT7
